Organism: Mus musculus (genes given as human orthologs)
Source: ChEA3 benchmark signatures
Content: genes that go down after a single transcription factor is knocked out, knocked down or overexpressed (GEO study)

Genes (130):
RNF181, ARAF, AMBP, MX1, SND1, GTF3C1, SLC12A7, ARFGAP3, EEF1A2, ERI2, MEG3, CBX6, LIAS, PURA, TRAFD1, PARD6A, PCK2, MYT1, PTPRN, KLHL9, HSPA4L, CD99, MAPRE3, HTATIP2, ENO2,
TGDS, DDIT3, TH, ARMCX2, PIK3R2, DYNLL2, FHDC1, ETV1, CRELD2, TMUB2, CHEK1, PRRG2, EPCAM, SIAH2, STX5, GMPPB, NIT1, RCBTB1, H3C2, STK11IP, CARS1, SLC35B1, SQSTM1, ADPRM, IFT20,
PABPN1, ELMOD3, SIRT3, ERGIC3, MROH1, TSPYL4, UBA3, FLCN, ELOF1, DRAP1, SAMD4B, APBA3, NTF3, TCF25, FAM151A, HSPA1A, PLA2G6, EML5, MAGED1, PPOX, SLC4A3, DCX, DDX5, ZMYND8, PBX2,
MTIF2, COX6A2, PARG, TRAPPC3, CSTF3, SPP1, HSPA1B, PDXDC1, INPP5J, EDEM2, CUEDC1, MTHFR, RABEPK, DIO1, PHF13, TLE5, TBCE, STX18, CCDC28B, PDX1, NKX2-2, APBB1, MDM2, UBA5, IP6K1,
MBD6, NEK1, ARHGEF5, YIPF5, CENPA, AHI1, ABCD4, ACIN1, OTUD7B, CACNB3, GNPDA1, SLC22A17, KYAT3, FRMD5, AOX1, COMMD4, MYH14, DPM3, SAFB, PPM1B, NAGA, RASD1, GPX2, COQ10A, RUNDC3A,
TK2, BTRC, PEF1, HDHD5, TMPRSS2

Experiment: MYC ACTIVATION MOUSE GSE4356 CREEDSID GENE 750 DOWN
